Set: CPC001 PC3 24H-lylamine hydrochloride-10.0
Species: Homo sapiens
Database: Enrichr library LINCS L1000 Chem Pert
Set type: genes differentially expressed after treatment with a drug or compound
Resource: https://clue.io/

Up-regulated or higher (38):
AASS, ADH5, AKR1C2, APOE, ARHGAP28, ARID4B, BATF, CA12, CACYBP, CBFA2T2, CCND1, CDC23, CHRDL1, CIZ1, CLPX, CLTA, COL1A1, DCAF11, DLGAP1, DNMT3L, DSG2, DUSP22, EP400, GCLC, GHR,
GMNN, GNB5, GPR12, IGF1R, IGFBP1, LOXL1, NAXD, NOTCH1, PAGR1, PTK2B, SMC1A, STK10, TRIM2

Down-regulated or lower (2):
ATP5MJ, DAXX
